Organism: Homo sapiens
Source: Harmonizome dataset NIBR DRUG-seq U2OS MoA Box Gene Expression Profiles
Set type: drug perturbation
Association: gene-drug perturbation associations by differential expression of gene following drug perturbation
Measurement: gene expression by RNA-seq

Increased expression (65):
- RPL37A (ribosomal protein L37a)
- LGALS1 (galectin 1)
- ANAPC11 (anaphase promoting complex subunit 11)
- LGALS3BP (galectin 3 binding protein)
- TUBB (tubulin beta class I)
- TIMP1 (TIMP metallopeptidase inhibitor 1)
- TMEM109 (transmembrane protein 109)
- RPS15 (ribosomal protein S15)
- NDUFA11 (NADH:ubiquinone oxidoreductase subunit A11)
- CALU (calumenin)
- ROMO1 (reactive oxygen species modulator 1)
- TBCB (tubulin folding cofactor B)
- SSR4 (signal sequence receptor subunit 4)
- BLVRB (biliverdin reductase B)
- HMGA1 (high mobility group AT-hook 1)
- RPS3 (ribosomal protein S3)
- COX5B (cytochrome c oxidase subunit 5B)
- FAAP20 (FA core complex associated protein 20)
- RPL15 (ribosomal protein L15)
- PMEPA1 (prostate transmembrane protein, androgen induced 1)
- PFN1 (profilin 1)
- PAFAH1B3 (platelet activating factor acetylhydrolase 1b catalytic subunit 3)
- SNRPD2 (small nuclear ribonucleoprotein D2 polypeptide)
- ECI1 (enoyl-CoA delta isomerase 1)
- CORO1C (coronin 1C)
- PPP4C (protein phosphatase 4 catalytic subunit)
- RPN1 (ribophorin I)
- ARF6 (ARF GTPase 6)
- COX8A (cytochrome c oxidase subunit 8A)
- EIF5AL1 (eukaryotic translation initiation factor 5A like 1)
- TSPO (translocator protein)
- SEC61G (SEC61 translocon subunit gamma)
- LMNA (lamin A/C)
- HDGFL2 (HDGF like 2)
- S100A6 (S100 calcium binding protein A6)
- ARF3 (ARF GTPase 3)
- RPS5 (ribosomal protein S5)
- PRR11 (proline rich 11)
- CARM1 (coactivator associated arginine methyltransferase 1)
- CDC20 (cell division cycle 20)
- TBC1D1 (TBC1 domain family member 1)
- LSM7 (LSM7 homolog, U6 small nuclear RNA and mRNA degradation associated)
- HSD17B10 (hydroxysteroid 17-beta dehydrogenase 10)
- MFGE8 (milk fat globule EGF and factor V/VIII domain containing)
- WASF2 (WASP family member 2)
- ATOX1 (antioxidant 1 copper chaperone)
- CIB1 (calcium and integrin binding 1)
- MDK (midkine)
- RRP9 (ribosomal RNA processing 9, U3 small nucleolar RNA binding protein)
- PLEC (plectin)
- COX7C (cytochrome c oxidase subunit 7C)
- LAMP1 (lysosome associated membrane protein 1)
- RHOT2 (ras homolog family member T2)
- SEC61A1 (SEC61 translocon subunit alpha 1)
- PDXK (pyridoxal kinase)
- MMP14 (matrix metallopeptidase 14)
- MPG (N-methylpurine DNA glycosylase)
- RPL18 (ribosomal protein L18)
- PTRHD1 (peptidyl-tRNA hydrolase domain containing 1)
- NDUFB7 (NADH:ubiquinone oxidoreductase subunit B7)
- RPL28 (ribosomal protein L28)
- APRT (adenine phosphoribosyltransferase)
- ISG15 (ISG15 ubiquitin like modifier)
- PPDPF (pancreatic progenitor cell differentiation and proliferation factor)
- MFAP2 (microfibril associated protein 2)

Decreased expression (80):
- RBM3 (RNA binding motif protein 3)
- KIF23 (kinesin family member 23)
- NAP1L1 (nucleosome assembly protein 1 like 1)
- ACTG1 (actin gamma 1)
- TAF9 (TATA-box binding protein associated factor 9)
- RPS27A (ribosomal protein S27a)
- RPS20 (ribosomal protein S20)
- RPL12 (ribosomal protein L12)
- RPL7 (ribosomal protein L7)
- PDIA6 (protein disulfide isomerase family A member 6)
- TPM1 (tropomyosin 1)
- HNRNPAB (heterogeneous nuclear ribonucleoprotein A/B)
- SNRPC (small nuclear ribonucleoprotein polypeptide C)
- COX7A2 (cytochrome c oxidase subunit 7A2)
- RRAS2 (RAS related 2)
- ZDHHC4 (zDHHC palmitoyltransferase 4)
- SAP30L (SAP30 like)
- TMEM123 (transmembrane protein 123)
- PFN2 (profilin 2)
- RPL27 (ribosomal protein L27)
- MTHFD1L (methylenetetrahydrofolate dehydrogenase (NADP+ dependent) 1 like)
- PSMA1 (proteasome 20S subunit alpha 1)
- RPL9 (ribosomal protein L9)
- RHOB (ras homolog family member B)
- PRAME (PRAME nuclear receptor transcriptional regulator)
- RPL5 (ribosomal protein L5)
- NFKBIA (NFKB inhibitor alpha)
- SFPQ (splicing factor proline and glutamine rich)
- EBNA1BP2 (EBNA1 binding protein 2)
- CDK5RAP2 (CDK5 regulatory subunit associated protein 2)
- RSL24D1 (ribosomal L24 domain containing 1)
- RPL27A (ribosomal protein L27a)
- IFT20 (intraflagellar transport 20)
- SP100 (SP100 nuclear body protein)
- BOD1 (biorientation of chromosomes in cell division 1)
- HACD3 (3-hydroxyacyl-CoA dehydratase 3)
- S100A10 (S100 calcium binding protein A10)
- MTCH1 (mitochondrial carrier 1)
- PXMP2 (peroxisomal membrane protein 2)
- CAPN2 (calpain 2)
- FSTL1 (follistatin like 1)
- ACSL3 (acyl-CoA synthetase long chain family member 3)
- DYNLL1 (dynein light chain LC8-type 1)
- PSRC1 (proline and serine rich coiled-coil 1)
- CDCA2 (cell division cycle associated 2)
- ELAVL1 (ELAV like RNA binding protein 1)
- DNMT1 (DNA methyltransferase 1)
- BNIP3L (BCL2 interacting protein 3 like)
- ZNF207 (zinc finger protein 207)
- SUN3 (Sad1 and UNC84 domain containing 3)
- RPS4X (ribosomal protein S4 X-linked)
- PSMD8 (proteasome 26S subunit, non-ATPase 8)
- FKBP3 (FKBP prolyl isomerase 3)
- DHRS2 (dehydrogenase/reductase 2)
- TMEM14B (transmembrane protein 14B)
- HSPE1 (heat shock protein family E (Hsp10) member 1)
- RPL13A (ribosomal protein L13a)
- FEN1 (flap structure-specific endonuclease 1)
- UBE2V2 (ubiquitin conjugating enzyme E2 V2)
- PNMA1 (PNMA family member 1)
- TYMS (thymidylate synthetase)
- RNF103-CHMP3 (RNF103-CHMP3 readthrough)
- FOXP1 (forkhead box P1)
- COX5A (cytochrome c oxidase subunit 5A)
- MSANTD3 (Myb/SANT DNA binding domain containing 3)
- ZNF16 (zinc finger protein 16)
- RPS13 (ribosomal protein S13)
- SENP2 (SUMO specific peptidase 2)
- ILF2 (interleukin enhancer binding factor 2)
- RPL34 (ribosomal protein L34)
- MTHFD2 (methylenetetrahydrofolate dehydrogenase (NADP+ dependent) 2, methenyltetrahydrofolate cyclohydrolase)
- CHCHD2 (coiled-coil-helix-coiled-coil-helix domain containing 2)
- NPM1 (nucleophosmin 1)
- RAN (RAN, member RAS oncogene family)
- RNF141 (ring finger protein 141)
- ARL3 (ARF like GTPase 3)
- ERH (ERH mRNA splicing and mitosis factor)
- MAP1B (microtubule associated protein 1B)
- TPT1 (tumor protein, translationally-controlled 1)
- NBEAL1 (neurobeachin like 1)

Set: AA-31-OE22_0.01uM
Dose=0.01uM, (8S,10R,13S,14S,17R)-10,13-dimethylspiro[2,8,12,14,15,16-hexahydro-1H-cyclopenta[a]phenanthrene-17,5\'-oxolane]-2\',3-dione (Novartis, 10125895)
Link: https://pubchem.ncbi.nlm.nih.gov/compound/10125895
